CPC006 CL34 6H-16-hydroxytriptolide-0.08
Homo sapiens, Enrichr library LINCS L1000 Chem Pert

Set type: genes differentially expressed after treatment with a drug or compound
Resource: https://clue.io/

Up-regulated or higher (49):
ABHD5 ADCK2 ADCY9 ANK2 APEH ASPN BBIP1 BNC2 CALCRL CD1C CDK19 CHKB CHRM2 COL4A1 CPNE6 DIPK2B DNAJA2 EGOT EID1 FERMT2 GMNN GNAI3 GRWD1 HACD3 HNF4A
IFI44L IGFALS IL22RA1 ITGA8 KIF18B KLK13 KTN1 MTCL1 NRP1 OAZ2 PDE4DIP PEG3 PHC1 PRKCH PTPRF RAC2 SYNRG TBC1D4 WIPF2 ZNF132 ZNF787 ZNF79 ZNHIT3 ZNHIT6

Down-regulated or lower (85):
- ABCA1 (ATP binding cassette subfamily A member 1)
- ABCF1 (ATP binding cassette subfamily F member 1)
- ACYP2 (acylphosphatase 2)
- ALX3 (ALX homeobox 3)
- ANGPTL2 (angiopoietin like 2)
- ANK2 (ankyrin 2)
- ANKMY1 (ankyrin repeat and MYND domain containing 1)
- ANKRA2 (ankyrin repeat family A member 2)
- APEX1 (apurinic/apyrimidinic endodeoxyribonuclease 1)
- AQP1 (aquaporin 1 (Colton blood group))
- ARID3B (AT-rich interaction domain 3B)
- ASMTL-AS1 (ASMTL antisense RNA 1)
- ATP5MJ (ATP synthase membrane subunit j)
- AURKA (aurora kinase A)
- BCL11A (BCL11 transcription factor A)
- BSPRY (B-box and SPRY domain containing)
- C3 (complement C3)
- CACNB1 (calcium voltage-gated channel auxiliary subunit beta 1)
- CCNC (cyclin C)
- CENPC (centromere protein C)
- CHMP3 (charged multivesicular body protein 3)
- CLCA2 (chloride channel accessory 2)
- CLEC16A (C-type lectin domain containing 16A)
- COIL (coilin)
- COPZ2 (coat protein complex I subunit zeta 2)
- CPOX (coproporphyrinogen oxidase)
- CTF1 (cardiotrophin 1)
- CTNNA3 (catenin alpha 3)
- CYLD (CYLD lysine 63 deubiquitinase)
- CYP3A43 (cytochrome P450 family 3 subfamily A member 43)
- DAP (death associated protein)
- DCAF11 (DDB1 and CUL4 associated factor 11)
- DDX4 (DEAD-box helicase 4)
- DICER1 (dicer 1, ribonuclease III)
- DIP2C (DIP2 acetate--CoA ligase C (putative))
- DOK5 (docking protein 5)
- DTNA (dystrobrevin alpha)
- DTX2 (deltex E3 ubiquitin ligase 2)
- EIF1AX (eukaryotic translation initiation factor 1A X-linked)
- EML3 (EMAP like 3)
- EVL (Enah/Vasp-like)
- EYA2 (EYA transcriptional coactivator and phosphatase 2)
- FAM149B1 (family with sequence similarity 149 member B1)
- FBXO9 (F-box protein 9)
- FOXG1 (forkhead box G1)
- GAPDH (glyceraldehyde-3-phosphate dehydrogenase)
- GCLC (glutamate-cysteine ligase catalytic subunit)
- GNL3L (G protein nucleolar 3 like)
- GTSE1 (G2 and S-phase expressed 1)
- GUCA1A (guanylate cyclase activator 1A)
- GYS1 (glycogen synthase 1)
- HAVCR1 (hepatitis A virus cellular receptor 1)
- HDAC6 (histone deacetylase 6)
- HFE (homeostatic iron regulator)
- HLA-C (major histocompatibility complex, class I, C)
- HYOU1 (hypoxia up-regulated 1)
- ICAM3 (intercellular adhesion molecule 3)
- IFNW1 (interferon omega 1)
- IGFBP1 (insulin like growth factor binding protein 1)
- IGHM (immunoglobulin heavy constant mu)
- IGSF9B (immunoglobulin superfamily member 9B)
- JMJD6 (jumonji domain containing 6, arginine demethylase and lysine hydroxylase)
- KLHL21 (kelch like family member 21)
- LRPAP1 (LDL receptor related protein associated protein 1)
- LRRC15 (leucine rich repeat containing 15)
- NALF2 (NALCN channel auxiliary factor 2)
- NREP (neuronal regeneration related protein)
- NUMA1 (nuclear mitotic apparatus protein 1)
- OXA1L (OXA1L mitochondrial inner membrane insertase)
- PAIP1 (poly(A) binding protein interacting protein 1)
- PFKL (phosphofructokinase, liver type)
- PPAT (phosphoribosyl pyrophosphate amidotransferase)
- PRDX6 (peroxiredoxin 6)
- PSMD10 (proteasome 26S subunit, non-ATPase 10)
- RAB3GAP1 (RAB3 GTPase activating protein catalytic subunit 1)
- REG1CP (regenerating family member 1 gamma, pseudogene)
- SFN (stratifin)
- SMNDC1 (survival motor neuron domain containing 1)
- ST6GAL1 (ST6 beta-galactoside alpha-2,6-sialyltransferase 1)
- STAT5B (signal transducer and activator of transcription 5B)
- TNPO2 (transportin 2)
- YWHAE (tyrosine 3-monooxygenase/tryptophan 5-monooxygenase activation protein epsilon)
- ZBTB3 (zinc finger and BTB domain containing 3)
- ZNF10 (zinc finger protein 10)
- ZNF586 (zinc finger protein 586)
